Set: CPC003 HA1E 6H-hoechst  33342 (cell permeable) (bisbenzimide)-10.0
Species: Homo sapiens
Database: Enrichr library LINCS L1000 Chem Pert
Set type: genes differentially expressed after treatment with a drug or compound
Resource: https://clue.io/

Up-regulated or higher (138):
ABCE1, ABHD2, ACOX1, ADCK2, ADRA1A, ANXA11, AOX1, AP1M2, AP2S1, APOA1, APOE, APOOL, ARHGAP33, ARHGAP35, ASS1, ATG9A, ATP6V0A2, ATP6V0E1, ATP8B2, ATRX, ATXN2L, BHLHE40, BPIFA1, C2CD5, CACNA1I,
CAPG, CCNA2, CCND2, CCND3, CD44, CDK10, CLASP2, CNNM3, CPNE6, CREB3L1, DCAF11, DNASE1L2, DYNC1LI2, EDA2R, EID1, ELP4, EN1, ENDOU, EPOR, EPS8, ERAL1, ETF1, FBXL12, FBXO24, FRMPD1,
FRS2, GPR85, GTF2E2, H2AZ1, HAB1, HNRNPH2, HSPA13, HTR5A, IDUA, IGHM, IGSF3, IL16, IRS1, ITCH, ITGB3, ITM2B, ITPK1, ITSN1, KAZN, KCND2, KCND3, KCNK5, KCNK7, KCNQ1, KDR,
KIF18B, LAP3, LDAH, LETM1, LIMCH1, LIN7A, LMAN2L, LMBR1L, LOX, LRTM1, MTCL2, NOL3, NPAT, NPBWR2, NPEPL1, NR0B1, NR0B2, NR2F6, NR3C1, NRG1, NRXN3, OR10J1, PCLAF, PDZD2, PHC1,
PKLR, PKP3, PMP22, PMPCA, PNLIPRP2, PODNL1, PPP2R5D, PSMF1, PTGDR, PTPRC, PYY, RARB, REEP4, REEP5, RHOV, RNH1, RPA1, RPL18, RRAGA, RREB1, SIGLEC8, SLC27A3, ST3GAL6, STAT3, STK10,
TLL2, TM4SF1, TMEM258, TMEM97, UBE2C, WASHC3, WNT7A, WSB2, ZNF148, ZNF821, ZNF83, ZSCAN18, ZSCAN2

Down-regulated or lower (165):
ABCB8 ACTL8 ADM ADORA1 ADSL AGAP1 AHSP AMDHD2 AMPD3 ANGPTL2 ANK1 ANKRD10 AOC4P ARFGAP1 ARID1A ASMT ATP6AP2 ATP6V0C ATP6V0E2 BABAM2 BCAM BCAT2 BRF2 C5 CACNB1
CALM1 CALML5 CALU CAMSAP1 CAPRIN1 CD28 CD52 CDC123 CDK11A CELF2 CEP131 CEP85 CFLAR CHD4 CHD7 CHM CIAO3 CKB CLDN18 CNTNAP2 COG4 COL6A1 COMMD10 CPEB3 CPS1
CRB1 CREB1 CRHR1 CRIM1 CRNN CROCC CROCCP2 CSGALNACT2 CSH1 CSRP2 CSTF2T CTDSPL CTRL CYB561 CYP4A11 DARS1 DAXX DCAF8 DCT DDAH2 DDX41 DEFB1 DENND1C DIAPH3 DNAJA3
DNM1 DOK4 DTNA EDNRB EED EGFR ELAVL1 EML3 EML4 ESR1 EVL EXOSC4 FAM107A FAM32A FCER2 FDFT1 FHL3 FKBP4 FLJ42627 FLOT1 G3BP1 GAL GAPDH GART GET1
GGCX GNAT1 GRM5 HAVCR1 HEG1 HGD HIRA HOXA2 HTATSF1 IARS2 IFNA14 IFNGR1 JADE2 KAT6A KHDC4 KIF20A KIF5C KLHL21 LAGE3 LYRM9 MAP2K5 MUC1 NRIP3 NUP62 NUP93
PHKG2 PPARG PPP1R17 PPP2R5B PPP6C PRKAR1A PRKAR1B PRKCQ PSIP1 R3HDM4 RAC2 RALA RBM12B RITA1 RNMT SFN SKIC2 SORBS3 SPR STAT5B SYPL1 TBC1D9B TCAF1 TCERG1 TLCD3A
TMCO1 TNFRSF4 USP6NL WASHC5 ZNF10 ZNF107 ZNF783 ZNF787 ZNF79 ZNHIT2 ZNHIT3 ZNHIT6 ZSCAN12 ZSCAN16 ZYX
